Set: TRPV6
Species: Homo sapiens
Database: Harmonizome dataset LINCS L1000 CMAP CRISPR Knockout Consensus Signatures
Description: transient receptor potential cation channel, subfamily V, member 6. This gene encodes a member of a family of multipass membrane proteins that functions as calcium channels. The encoded protein contains N-terminal ankyrin repeats, which are required for channel assembly and regulation. Translation initiation for this protein occurs at a non-AUG start codon that is decoded as methionine. This gene is situated next to a closely related gene for transient receptor potential cation channel subfamily V member 5 (TRPV5). This locus has experienced positive selection in non-African populations, resulting in several non-synonymous codon differences among individuals of different genetic backgrounds. [provided by RefSeq, Feb 2015] (NCBI Entrez Gene Database, 55503)
Link: https://ncbi.nlm.nih.gov/gene/55503
Set type: gene perturbation
Association: gene-gene associations by differential expression of gene A following perturbation of gene B
Measurement: gene expression by L1000 assay

Increased expression (250):
TXNDC9 NUSAP1 S100P ARNT2 GJA1 CD40 SPARCL1 NTS PBX1 MEF2C CD36 TSPAN13 CSTA XIC TFF1 JCHAIN LYZ DEPP1 S100A8 AQP1 TSPAN7 CA2 LXN POLE2 TM4SF4
ADIRF MAOA TMEM45A CXCL12 SPINT2 CEACAM6 S100A9 FGFR3 MRTFB SLC6A8 ACKR1 CLU KRT19 FKBP4 CAV2 ZFP36L2 IGFBP5 FXYD3 DCK CDH1 C1QB CA12 PAN2 NRN1 IGFBP4
KRT6A CEP15 CPB1 GRB7 TCN1 ADH1B SMC1A TMT1A BANK1 E2F8 SERPINB9 BLNK LGALS4 CLEC3B CSF2RB NNMT RGCC RAMP3 TGFBI CEACAM5 FABP4 HHEX TMSB15A SERPINB3 VSNL1
MTCL1 CCL19 VWF IKZF1 SPRR1B FABP5 PRPS1 AADAC S100A14 FAM3C FGFR2 DCLK1 S100A7 SERPINF1 VCAM1 CYB5A HILPDA PLA2G4A SRGN ANXA10 RRM2 NID2 SEMA3F PFDN5 LMO3
FKBP1B CAMK2N1 TFF3 SELENOP OIP5 DHDDS PLEKHF2 MS4A1 HCRT NMU TMEM100 CLIC2 SCD ADM FGF13 NPY1R ENPP2 COX7A1 RPS5 C1QA PRKACB CXCL14 ASPM FKBP11 SNAP25
CDC42 GATM LDB2 PLCG2 HNRNPA1 AGTR1 COMMD8 RHOA AQP3 NPTX2 CDCA4 RNASE1 SKIC8 CEP68 AKR1B10 OPN3 SNHG32 CENPE PRIM1 SERPINA3 UGT2B15 CD209 CYP2C18 ANKRD46 SDC1
UFC1 RLIG1 CPS1 PLTP CPA3 F13A1 PLP2 CFD RPL10 TMEM168 LMO2 CDKN3 DNASE1L3 THBD SUSD4 OLFM1 COXFA4L2 SPINK5 HPGD PLVAP FBXO5 MDFIC PRDX2 PTH2R ORC1
CENPX IRAG2 KIF23 SNX3 PPP1R3C DEFA5 DLGAP5 HSD11B1 PTPRZ1 LYPD3 BCL11A SV2B CD93 DRC9 RARRES1 MGST3 KRT20 GPRC5B DUSP22 PPA2 ADGRL4 PCK1 RWDD1 AHNAK INHBB
ACAT2 HLA-DOB DMBT1 COMMD3 NANOG FBL SHROOM2 FRZB ZFAND1 SUB1 CDK14 TBC1D9 FIS1 HELLS C1orf115 CCL15 RSL24D1 HMMR EGLN3 SAP30 KIF20A REG3A ATP2A3 SCD5 LAD1
GLCE ZW10 RGS10 RACGAP1 COMMD10 ECT2 IGFBP1 CDO1 BAG1 IMPDH2 PCSK6 ADRA2A SPC25 TWF1 DSG3 GRB14 C1orf54 WASF2 HSPB6 SNCAIP KIAA0040 FABP6 NEK2 GINS1 CALHM2

Decreased expression (250):
PRPF4 LCN2 INHBA RRAGD PLAT PRR7 SCGB2A1 CDH2 CLDN3 LGALS1 IFI44L ZNF91 DENND5A LGALS3BP ACOT9 TFPI2 ATF3 FOLR1 DYNLL1 BIN1 AK1 TNFRSF10B LAPTM4B SCGB1D2 AHCYL1
RNF167 PKM SFRP4 BST2 KDM6B NACC2 POSTN TNNC1 NKX2-1 PHYH PGGHG LYN PPP2R5E FNDC3B ANK3 CDKN1A SPATS2L ZKSCAN1 SMAD7 PRNP GNAS STUB1 DNAJB6 DKK1 LIF
ALDH3A2 NRIP3 ANPEP PTN SLC2A3 BMP2 SLIT2 HIP1 CSNK1E TICAM1 TRIM44 EIF1AY NFATC3 HSPA1A ASRGL1 VTCN1 TNFSF4 COL5A1 YIPF5 KDM5D MET TNFSF13 GLS COL3A1 ENC1
IFIT3 RAB14 PLEKHB1 RCAN1 CADM1 PFKFB3 MAP1B IFRD1 TRIP6 SERPINE1 USP47 CXCL3 EGR1 ABHD2 SLC39A4 KPNB1 AREG SPATA20 SORBS2 BEX3 SMURF2 OSBPL9 TNFAIP6 NSMF NIBAN1
NR1H2 MXRA7 KCNAB2 AMOTL2 ANKRD11 SYNJ2 BSPRY RPS4Y1 ASCL1 CFB STIP1 SAT1 AMDHD2 COL16A1 AGAP1 LIMCH1 MX1 CRLF1 SYT11 LDOC1 STAT3 MGLL JMJD6 ANTXR1 PBX3
TFAM PNMA2 COL9A2 ARHGAP26 SLC47A1 TAOK3 INPP4B CHORDC1 FBLN5 AKR1C2 PLAUR SLCO3A1 HOMER1 TUBB2B CUX1 SNAPC1 RALA SAMD9 PCSK1N MAP9 FRS2 VIM ABCA2 IL13RA2 ATP6V0E2
ZBTB43 HOXA5 LY6E SRC GNA11 SCPEP1 SMPD1 DDX3Y NR4A2 EYA1 SULF1 RPS6KA3 ZMAT3 AOC1 NINJ1 DUSP2 NBPF10 HACD1 IFITM3 AUTS2 DAPK1 ADGRE1 PPP1R13B PLPP2 SCNN1A
ACD NFIC TGFA FOSB MX2 SPIN1 OXTR HBEGF SLC7A11 KIF5B CTSZ RIC8A MLLT3 RIGI HEG1 TDRD7 ACTN4 GNA13 CHST11 MUC16 HAS2 CD74 TCP11L1 DDX21 NAV2
SIRT3 NFKBIA HSPA5 DRAP1 SYNE1 NR4A3 PXDN GABRP SPRY2 KLF6 MYLIP SLC2A6 TIPARP DRAM1 DYNC1LI2 WASL S100A11 TIMP1 KYNU SLC67A1 ALDH3B1 PMAIP1 NTM MSC FMO2
DIXDC1 MXRA5 CAPG GEM TENT5A IFIT1 IFI44 LYPD1 GP1BB ATP1A1 XAF1 CPM DUSP1 DCBLD2 ANO1 IL6R TBL1X GADD45A HSPH1 LAMB1 ZNF281 SLC26A2 SNRPB FER B4GALT5
